Organism: Homo sapiens
Source: Enrichr library LINCS L1000 Chem Pert
Set type: genes differentially expressed after treatment with a drug or compound
Resource: https://clue.io/

Up-regulated or higher (40):
ACAT2, ALDOC, ASCL1, CEACAM5, CRABP2, CSTA, CXCL8, CYP51A1, DHCR24, DHCR7, EBP, ELOVL6, FADS1, FADS2, FDFT1, FDPS, FXYD3, GNA15, HMGCR, HMGCS1, INSIG1, KLF5, LDLR, LGALS4, MSMO1,
PRUNE2, RAMP1, S100A7, SCD, SCGB2A1, SFRP4, SLC2A6, SPP1, SQLE, TCN1, TFF1, TFF3, TMC5, TSPAN8, VAT1

Down-regulated or lower (36):
HLA-DQA1, AKR1C2, CADM1, IRS1, MMD, MET, TSPYL5, STC2, ITM2A, COL6A3, CXCL13, RBM47, ADGRF5, CCN1, ABCC5, ADRB2, PCLAF, SMAD7, IGFBP5, CXADR, GNG11, GPX3, NR2F1, PFKL, CCND2,
FGG, RHOBTB3, DLC1, ADM, MYBL1, LUM, NIBAN1, CPE, NELL2, CDH3, APOLD1

Gene set: LJP005 A549 24H-PHA-665752-3.33
